LJP006 HA1E 24H-AZD-7762-3.33
Homo sapiens, Enrichr library LINCS L1000 Chem Pert

Set type: genes differentially expressed after treatment with a drug or compound
Resource: https://clue.io/

Up-regulated or higher (169):
RPS6KA2, CEP15, SNAI2, ADA2, IL1B, ANGPTL2, TMEM35A, SLC5A3, CXCL9, LTB, EPHX1, IRAG2, COL3A1, SALL2, SCGB1D2, EFNA1, CDC50B, SPRY1, C14orf132, PAPSS2, PLAAT4, GRB7, KLK10, DCN, CPE,
FXYD3, CDKN1A, STS, SPINK4, NID1, BIRC3, CD40, IFITM1, NEFL, TERT, PPP1R16B, SWAP70, GPNMB, JUP, S100A9, CXADR, CD74, CHST1, FRZB, RGS16, CSTA, TIMP1, PPL, MUC1, RAMP1,
SAT1, CHAC1, VTCN1, A2M, PMAIP1, PTGS1, MUC2, SULF1, H2BC21, BLNK, SERPINF1, IRF1, FEZ1, HLA-DQA1, TMEM158, CFB, CPM, TRIM2, SERPINA1, H1-2, EXPH5, PELI1, FGFR2, H2BC5, PDZD2,
MSMB, PRKAR2B, PLPP3, SPON1, LST1, MXRA5, DPP4, TPSAB1, FOXO4, KCNJ2, SSPN, CAPN1, H2BC12L, HSD17B2, ATP2A3, INAVA, EGFL6, RARRES2, SPARCL1, CRYBG1, PLXNB2, CX3CL1, RGS1, FCGBP, P3H2,
PLAU, ANXA4, CA2, H2BC7, GJA1, ERBB4, ASS1, RCAN2, FBLN1, GSDMB, RNASE6, PALM, FAM149A, CXCR4, IER5, PTN, PRODH, LPAR6, NMU, TMSB15A, DTX4, EMX2, SOD2, C1orf115, RTN2,
VAMP1, HTRA1, CD83, S100A8, FILIP1L, AKR7A3, TFAP2A, PLVAP, NXF3, MMP9, MAOA, ST18, CHI3L1, SFN, RNASE1, SPDEF, ADIRF, CXCL10, TRIM22, SUPV3L1, SCGB2A1, TNFSF10, CRABP1, VWA5A, TPSB2,
H2AC6, CAMK2N1, H2BC12, PTGER4, BTG2, DDB2, CCL4, RGCC, LAMP3, AOC1, PRKX, ATF3, PLEK, HPGD, IDO1, CEACAM1, ARHGAP32, HSPA2, ZNF331

Down-regulated or lower (62):
- VCAN (versican)
- PDLIM2 (PDZ and LIM domain 2)
- TNC (tenascin C)
- CCND1 (cyclin D1)
- TM4SF1 (transmembrane 4 L six family member 1)
- UAP1 (UDP-N-acetylglucosamine pyrophosphorylase 1)
- RRS1 (regulator of ribosome synthesis 1)
- CALU (calumenin)
- HNRNPDL (heterogeneous nuclear ribonucleoprotein D like)
- GALNT2 (polypeptide N-acetylgalactosaminyltransferase 2)
- ITGA6 (integrin subunit alpha 6)
- PITRM1 (pitrilysin metallopeptidase 1)
- KDELR2 (KDEL endoplasmic reticulum protein retention receptor 2)
- LTBP2 (latent transforming growth factor beta binding protein 2)
- CYP1B1 (cytochrome P450 family 1 subfamily B member 1)
- FKBP14 (FKBP prolyl isomerase 14)
- FABP5 (fatty acid binding protein 5)
- EMP3 (epithelial membrane protein 3 (MAM blood group))
- SELENOT (selenoprotein T)
- DLC1 (DLC1 Rho GTPase activating protein)
- SYNCRIP (synaptotagmin binding cytoplasmic RNA interacting protein)
- MAGEA12 (MAGE family member A12)
- COL9A3 (collagen type IX alpha 3 chain)
- RIOX2 (ribosomal oxygenase 2)
- FOSL1 (FOS like 1, AP-1 transcription factor subunit)
- EPHB2 (EPH receptor B2)
- SRM (spermidine synthase)
- NOTCH2 (notch receptor 2)
- MAGEA3 (MAGE family member A3)
- FKBP11 (FKBP prolyl isomerase 11)
- MAGED1 (MAGE family member D1)
- SLC16A3 (solute carrier family 16 member 3)
- NR3C1 (nuclear receptor subfamily 3 group C member 1)
- GRSF1 (G-rich RNA sequence binding factor 1)
- RAD23B (RAD23 nucleotide excision repair protein B)
- ALCAM (activated leukocyte cell adhesion molecule)
- SPTLC2 (serine palmitoyltransferase long chain base subunit 2)
- SERPINE2 (serpin family E member 2)
- MPZL1 (myelin protein zero like 1)
- TGM2 (transglutaminase 2)
- BNIP3 (BCL2 interacting protein 3)
- MSMO1 (methylsterol monooxygenase 1)
- USP7 (ubiquitin specific peptidase 7)
- ABL1 (ABL proto-oncogene 1, non-receptor tyrosine kinase)
- CEP170 (centrosomal protein 170)
- ABCC5 (ATP binding cassette subfamily C member 5)
- NEK7 (NIMA related kinase 7)
- SLIT2 (slit guidance ligand 2)
- ENO1 (enolase 1)
- GLIPR1 (GLI pathogenesis related 1)
- IGHM (immunoglobulin heavy constant mu)
- MAGEA6 (MAGE family member A6)
- PYCR1 (pyrroline-5-carboxylate reductase 1)
- RASA1 (RAS p21 protein activator 1)
- GSPT1 (G1 to S phase transition 1)
- CDH2 (cadherin 2)
- KDELR3 (KDEL endoplasmic reticulum protein retention receptor 3)
- UBE2E3 (ubiquitin conjugating enzyme E2 E3)
- LOX (lysyl oxidase)
- TGFBR2 (transforming growth factor beta receptor 2)
- MOK (MOK protein kinase)
- PLOD2 (procollagen-lysine,2-oxoglutarate 5-dioxygenase 2)
